Organism: Homo sapiens
Source: Harmonizome dataset Carcinogenome Chemical Perturbation Carcinogenicity Signatures
Set type: small molecule perturbation
Association: gene-small molecule perturbation associations by differential expression of gene following small molecule perturbation
Measurement: gene expression by L1000 assay

Increased expression (1000):
TRAPPC6A, HSPA1A, UBE2L6, TIMP2, TERT, TRIM13, NR1H2, DNM1, BUB1B, ATP11B, ITFG1, GHR, MSRA, EML3, CEBPD, MAMLD1, PTGS2, IL1B, FAIM, CAPN1, PPP1R13B, CPSF4, CORO1A, DFFA, PTK2B,
FCHO1, UBQLN2, IFNAR1, LCN2, NOTCH1, ZFP36, EDN1, SOCS2, BZW2, GFOD1, H2BC21, PRKCQ, PRKX, DYRK3, KIFBP, MUC1, CIAO3, SNX7, ETS1, ARL4C, NPDC1, NGRN, LOXL1, ABHD4, CBR1,
RAI14, CDC45, TSC22D3, TENT4A, FUT1, GSTZ1, DNMT3A, RAB21, KIAA1614, LYN, FBXL12, TGFB3, ST3GAL5, SH3BP5, PDE1B, JCAD, STK10, TAS2R3, CCDC85B, BTK, RAC2, TCEA2, PTPRK, CTSD, SOX2,
SQOR, APOBR, IGFBP3, GNAI1, GRIN2A, WNT6, PRKAG2, TBC1D17, ALAS1, KIF26B, ADGRG1, ACVRL1, CDC42EP3, MOCS1, SLC16A2, SERPINB2, PAF1, GPC1, KCNA10, CSNK1E, ZNF221, PIK3CA, KCNA1, P2RY4, ARID5B,
SLC22A13, HEBP1, SYNPO2, BAMBI, GPR132, CA7, LOC124900193, ARPIN-AP3S2, PTPN7, C2CD2, CYB561, APOL5, CAMKV, TBXA2R, NXPH3, PRDM14, CHST4, NEUROG3, TIPARP, HLX, TNFAIP8L2-SCNM1, SPINT1, CYCS, STX4, BACE2,
CRX, MTFR1, DUSP4, GHSR, TMEM143, TEF, PMAIP1, WASHC5, CHAC1, AMELY, PLCH2, NVL, COLEC10, CAB39L, EMC10, C2CD2L, GNAT1, GPR87, SSTR3, AIPL1, PLA2G4A, PMM2, ALX3, EPHA3, TCF7L1,
LIN37, ST8SIA3, CLDN14, EPN3, ZBTB3, HPCA, THSD4, NR5A1, FRMPD4, SLC4A3, CACNA1F, RFNG, PRKCE, SYP, PROP1, BPHL, SLC34A1, IGFBP5, NHERF4, NUP62, VGLL1, ICAM5, KCNIP2, RTL8A, MMP13,
INSRR, HHLA1, PLP2, ZNF154, MAPK11, GPR176, RBPJL, AGAP2, CA4, CDH22, FEZF2, MSI1, CCL2, ZNG1A, HRK, SEMA7A, ADAM11, RPL39L, CCNA1, VAV3, CDK3, OPRD1, DGKB, ROBO3, CRLF2,
OR10J1, LMAN1L, CRYBA4, GRK1, OR2C1, HCN4, EMX1, BNC1, RDH16, ADAMTS7, KRTAP2-3, BARX1, NPR1, SAMD4B, SCN3A, PTMS, PTPN6, CCDC177, MORN1, KLF7, H2BC12, EDN2, FFAR3, TIMM50, SCN8A,
AQP7, EPS8L1, MEF2C, GCGR, GJD3, CTNND1, NHLH1, FGF23, CEBPZ, ZKSCAN3, GP9, SARM1, ZNF500, DRP2, PRLH, HMOX1, PROZ, PACS1, EPN2, NTRK1, UNC13A, TUT1, PCK1, WRNIP1, RRS1,
STXBP5L, TULP2, VTCN1, KCNAB1, SLC28A1, FGFR2, RIMS1, KRT32, KCNB1, EXPH5, GNAT2, PNMA3, POLM, TRIM46, KCNJ5, MCHR1, ATP6V1B1, G6PC2, ANGPTL2, DPH2, RAMP2, CALM3, KIRREL1, MMP24, KIAA0408,
PTGIR, EGR4, HSFX2, ZNF250, OMP, PDE5A, RFTN1, SLC24A4, RASA3, RIPK4, GLI2, RIC3, AURKB, PPIL6, ZNF74, TIMM22, IQSEC2, NMUR1, CACNA1C, NOVA2, CRELD2, VPS28, NEU2, RUSC2, BRME1,
UPB1, GJA5, FSCN2, LY6G6C, BCL2L10, CHRM5, ADCYAP1, MAP4K2, CABP2, GJA3, MYBPH, POU6F2, GHRH, GADD45B, SPTBN2, GRIN2B, MAP7D3, PTK2, ATP8B3, ZKSCAN4, MEST, FOXP3, ZNF623, DCAF4, RFX1,
SHB, H2BC6, OPN1MW3, AVPR2, TREML2, ASCL3, CASP10, CRYGA, ANO1, ADCYAP1R1, ZFR2, SLC1A7, NCS1, MED9, SSTR4, GNB3, IL36R, CD200R1, SLC19A3, KRT3, AJAP1, XRCC2, IL25, DTX3, HRH2,
MUC3B, SLC6A7, ARMC7, EFNB3, SOX18, ANXA1, BEST2, FOXH1, NEUROG1, SSTR2, HSF4, AANAT, PPARD, PIK3R5, NEUROD1, OR11A1, PRRG3, CSDC2, KCNC4, PLA2G2F, SIGLEC6, C2CD3, STIMATE, GABRD, DIPK2B,
HOXB1, GADD45A, A4GNT, VRTN, HROB, FCN2, TES, KLHL1, GBX2, CEBPE, PKD1, AP3B2, BRSK2, HPSE, SIGLEC9, MYBL1, CACNG3, SRI, NNAT, GALNT8, NECAB2, MMRN2, VENTX, ARHGAP8, GABRB2,
BRS3, TBX5, ULK1, ZNF34, CACNG2, SLC2A4, FAM246A, PCDHGA11, HIC1, MSLN, CYP17A1, HCRTR1, SCN2A, TPD52L2, PRKG1, OR10H3, PTPN21, VSX1, ANO2, SNAI1, TMEM259, CACNA1E, JPH2, SIX6, SEPTIN5,
GPRIN1, H4C7, HPCAL4, DOT1L, GCNT4, CEP70, SCN2B, CLEC5A, CCT8L2, ITIH1, CRB1, PRX, DRD2, KDM6B, CPLX3, PHF13, GABRQ, KLK5, E4F1, PLEKHF1, BMP10, STON1, SPIN2A, PACC1, RGS9BP,
RAPGEF1, IQSEC3, DENND3, CRYBB1, FAABTP, EXT1, KLK1, DHDDS, HSPA6, RNF44, UCP1, P2RX6, PRDM12, ADAM30, SEMA6B, HSPA1B, TRAPPC14, MAP3K11, MC4R, KHDRBS2, SMNDC1, LOC122526780, GABRA4, HTR1A, TDRD12,
ARMCX4, JHY, PALM, RFX3, PAX4, COL4A1, SBDS, CCDC71, ADAMTS12, BHMT, FGF5, TAS2R4, HSF1, ARHGEF17, SCN3B, MC5R, LIMD2, NFKBIE, ADRA1A, CAMSAP2, KL, MN1, TRHR, BCO1, RGCC,
CHRM2, TEX15, GPATCH2L, ARHGEF15, ZNF215, EPHB1, IL37, HABP2, SOX14, NPY4R2, NACAD, GPR173, EFNA2, TFDP2, TOR1A, PACSIN1, CDKL1, SLC9A2, HOXA2, DKK3, RBM8A, GRM4, SLC6A12, MOB3B, KMT2D,
CELF3, RGS19, ARL4D, CLEC1B, TAGLN3, GIPR, ENTREP2, MYO3A, TRPV6, ARMCX5-GPRASP2, DUSP11, MGAM2, TEX13A, GPR45, MBTD1, LHX3, EFHD1, HTRA1, LOXL2, KCNE1, DRD1, KIR3DL1, NHERF2, TACR3, DNAJB5,
KCNB2, SLC1A6, PRAMEF10, KLK15, CHRNG, DGKA, TAB1, MC3R, DNAAF8, GJB4, RNF25, FKBP6, CEP41, RNF122, TASL, TRIM11, GAS6, OR3A1, STARD8, KCNJ4, NALF1, TSKS, ADGRD2, GTF2IRD2B, GPR32,
SLC27A3, NRGN, MYO16, ACTL6B, SIRPA, CDPF1, PDE6A, EMILIN2, GRAPL, DGKI, CACNB3, KLK8, HS3ST3A1, ADRA2B, KRT83, FZD1, RAB43, MOGAT3, ESR2, COL8A2, HTR6, RBFOX2, NPVF, ATG10, ZNF549,
PHYHIP, GPR85, HEYL, FRMPD1, GPR75, CCNK, NFKBIL1, MLLT1, BSN, EHD2, CAMK4, LRIT1, KCND1, HOXA3, MYOF, NYX, ZFYVE21, PDE9A, RFPL3, CCKAR, MASP1, B3GALT5, ARHGAP25, TCP10L, HTR3B,
GNB1L, SV2A, RSPH6A, TP53I11, PCDHA2, RASA2, GRM2, CSF1, ENG, CAMK1D, NHLH2, IMPG2, ENTHD1, PSG11, MAGEC3, TEK, COLQ, POM121L2, GRIK4, LOC102725023, ZG16, PAX1, CHRNB4, EXD3, WNT3,
DNAI4, PCDHB1, RPS6KA6, GPR25, ETV3, CDX4, GUCY2F, RHEX, GNL1, ARC, DNASE1L2, CNOT3, SPANXA1, PSORS1C1, DUSP21, SLC9A3, MMUT, SLC16A8, GPR162, SMIM40, HAO2, KCNQ2, FRMD1, CAMK1G, MS4A2,
PCDH7, HMX1, NRXN3, FOXE3, NGF, REC8, COL6A1, GNG11, PSME3IP1, SLC22A2, SLC15A3, MMP23B, AKT3, LDOC1, PHAF1, F2RL2, RGL4, GUCY2D, MMP2, PTPRS, NEUROG2, GPR12, SLC27A6, IFNW1, TLX2,
DHRS12, FOLR3, NOPCHAP1, ASIC3, ADORA1, GJA9, RBM41, PHACTR1, USP27X, CHRND, MUC16, IL10RB, C5AR2, LINC02854, IFT38, SPSB3, TMEM158, PTP4A3, KIR2DL4, PCDHA9, PCDHGA9, KIF25, TAF1C, TMEM35A, GPR27,
PLD2, NGB, CNGA1, INSIG1, RCVRN, AIFM2, SLC5A2, SPAM1, KCNH1, SCNN1A, ADAMTS13, ZNF235, KIAA0319, GRB7, NDST3, CA6, E2F2, GRAP2, CCNJL, CEND1, FRRS1L, MAPK7, FLCN, DBF4B, MAP3K10,
ANXA8L1, POLR3C, ADM2, FOXN1, MAP2K7, LUC7L, SPRED2, MAPK8IP2, PCDHA10, ADIRF, MOK, SLC18A3, CRHR2, PRKACG, OR3A3, LGI2, NEUROD4, TNFRSF25, TRIM3, BDKRB1, TPSD1, EPHA4, CALCR, ZNF589, MTMR10,
CRHBP, NR1I3, SYN3, KERA, SDK2, KCNK5, RASL11B, NTNG2, ARHGEF9, CALCOCO1, APBA2, GRIK3, NEU3, SLC25A28, GRPR, OR1G1, ZNF345, KCNQ4, FAAP20, CLDN17, SLC35A1, B3GALT1, DOHH, SCARF1, EFR3B,
NMBR, ZNF557, P4HTM, PCDH12, PRRG4, PRH1-TAS2R14, INKA2, RORC, ADCY2, JRKL, TULP3, CYP4B1, SHC3, SIX3, MAPK12, GLRA1, BMPR2, ERCC5, EFNB1, TMEM204, SNAPC4, TNFRSF6B, PLXNB2, ZNF701, AMOTL2,
FOS, MS4A12, GNB5, ITGA8, H2BC17, RAPGEF3, PGM5, IMPG1, DOC2A, HERPUD1, OSBPL7, OXCT1, PTPRN, FGFBP1, DNAJC28, TBX1, CABP1, FBXL18, GJB5, TUB, GALP, TREH, ZIM3, RTN2, DYRK1B,
HOXC4, OPN1SW, HOXB8, FGF8, CAPN11, RYR2, CDC42EP1, KCNH6, ONECUT1, REM1, DPYS, FOSL1, YPEL5, PRAMEF13, AFM, TRMT2A, STEEP1, CYSLTR1, CIITA, FN3K, ARSF, OR1E1, LOC124904942, NTN3, PTGER1,
WNT1, BAIAP2, WNT7A, IGFALS, NFATC4, CIBAR1, ZNF816, NXPH4, CAMK2A, KLHDC8A, PRDM9, CMA1, AHNAK, NRDE2, ZNF839, SLCO3A1, HTR1E, HOXC5, ABCA1, TAS2R13, TRHDE, OR7C1, TULP1, KLK14, B3GALT4,
HOXA6, AMH, PITPNM3, RHBDF1, EPX, NPHP1, H1-5, ARHGEF4, GFER, COQ8B, ZNF205, DOCK5, PITX3, ZDHHC13, FAM153A, H2AZ2, TAS2R1, LRRK1, LPA, NR2E3, PLGLB2, TAS2R16, SLC6A5, SEC14L4, KCNG1,
CD6, EVC, PTGDR2, HUNK, ANKRD6, VWA7, PPP6R2, PRKAR2B, GDAP1, RPUSD2, PARP6, PCDHA6, CPNE7, JPH3, PDE6H, IL17RA, BEGAIN, ZNF749, PSG6, ZFPM2, H2AC4, ZNF335, HAO1, NOL3, NRL,
HDAC11, CCDC33, PPP1R1A, RGPD1, DAPP1, MAGIX, MRLN, RAG2, NIPSNAP3B, PCLO, PLEKHG5, CNPY4, CDADC1, CNTFR, MKRN3, RARG, HPGDS, SPMAP2, OR2J3, DOC2B, RIN1, NPBWR2, SLC10A1, MACO1, NRIP2,
KDM8, ZIC3, FBXW10B, EFCAB14, GBA3, CHRNA4, PODNL1, CALCRL, IL12RB1, MMP11, CELA2B, SNAP29, PAX3, PAPOLG, TRIM56, PPP1R10, ZNF415, PRMT8, FRS2, PDE6B, GPLD1, HAAO, MEIS2, KLF11, SCRT1

Decreased expression (1000):
TIMM9, ETFB, SNX6, PLEKHJ1, ENOPH1, THAP11, PUF60, FASTKD5, SKIC2, STMN1, CDC25B, PPP2R3C, LBR, PGM1, GALE, DHRS7, NNT, SLC25A13, TCTN1, UBE3C, CD320, GLOD4, C2CD5, MRPS2, RPIA,
INTS3, CNDP2, PYCR1, CDK4, STK25, GAA, ABCF3, CRYZ, B4GAT1, PCCB, STUB1, HSD17B11, GTPBP8, PCBD1, PRCP, MYC, PARP1, TCERG1, PSMG1, SLC2A6, AMDHD2, LYPLA1, LDHD, CCNA2, CASP3,
ITGAE, PCNA, TSEN2, ADO, AKR7A2, HDAC2, LRPAP1, MAP3K4, ANXA7, ZNF274, MLEC, FABP5, MRPS16, SLC35B1, CLTC, ABCB6, PNKP, HAT1, ARFIP2, PLOD3, CASC3, POLR1A, CD58, TARBP1, NFKBIA,
LOC112694756, LOC124907782, RPP38, TCEAL4, TOP2A, POLE2, BCL7B, PXMP2, IBTK, INTS13, TRAPPC3, SDHB, GDF15, MRPL12, TMX1, CEBPA, PROS1, EMC6, RNASE7, PSME1, ZBTB35, CMC2, SRP54, CCDC86, PAFAH1B3,
CHMP4B, PRPF39, GET1, TXLNA, CRTAP, DCTD, CDC20, FKBP3, MAPK13, DAG1, EAPP, BLVRA, ZDHHC6, PKIG, GOLT1B, CNIH1, DMAC2L, AKAP8, CHPT1, LAGE3, PMF1-BGLAP, NIPSNAP1, ZNF586, RBKS, TRPC4AP,
RPAP3, CDK1, KDELR2, SEC61A1, CCT7, TGFBR2, PCK2, RPS4Y1, CHEK2, PMPCA, SCAND1, SKIC8, CAPN7, AGMAT, PLK1, BLMH, NUP85, IDE, WASHC4, SCCPDH, PSME2, BNIP3, ARL6IP4, TSPAN3, HMGA2,
CCT3, AFG3L2, RBBP4, MRPS7, SEC23A, DHX29, CDK6, YME1L1, IFRD2, XPO1, ATP6V0B, FPGS, STAMBP, TMCO1, PLS1, ALG6, SMC4, COG4, ETV4, RUVBL1, GFUS, HDAC1, TM9SF2, MEAF6, PTER,
SACM1L, ASCC3, IARS2, DDB2, NAE1, LRIG1, PEBP1, HOOK2, GABPB1, TMEM135, ETNK1, OLA1, MAGED1, URM1, ASPSCR1, KDM3A, DCK, SLC39A6, PYROXD1, STX1A, NCK2, CASP7, SLC5A6, HEATR3, PGAM4,
ALDH18A1, LGMN, UQCR10, LASP1, UBP1, GLB1, MKRN2, MEMO1, SPAG7, CH25H, SBNO1, JPT1, OXSM, ZNF443, NEK4, GTF2A2, BST2, CDC123, CENPN, PTPN12, EDF1, SLC19A2, USP6NL, ZBTB11, PHYH,
SMIM10L1, SUV39H1, PTP4A2, ERP29, PPM1H, ARMCX6, SLIRP, NPC1, PRPF18, SELENOF, POLR3D, TWF2, APPL1, ZNHIT3, RAB4A, COPS4, ENTPD6, YTHDF2, SRSF9, ODAM, ERBB2, MELK, RXYLT1, PYGL, SAMM50,
TMEM38B, POMGNT1, MRPL19, PSRC1, LOC128031832, COPB1, PCM1, RPS6, WDR1, ABCE1, PSMD10, LPGAT1, ENDOG, POLA1, CARMIL1, SREK1, SF3B5, ADAM10, GMDS, ATP5F1A, PIP4K2B, CEP43, RMDN1, TSPAN6, SLC37A4,
C1GALT1, KANSL1, CPNE3, ASF1B, CLPX, USP22, BUD23, VPS4A, EML4, KIN, LRBA, SLC38A6, UQCC1, NUP54, OTUD3, COMMD3-BMI1, YTHDF3, SMARCD2, KRT10, COPZ1, MGST2, LRRC20, SMARCA4, ANAPC5, RTRAF,
RPL7A, TIMM13, RNF220, MNAT1, SLC7A5, COMMD3, AGA, ECHS1, DHRS11, TUBG1, MAD2L1, TCIM, DNAJC1, SNX24, SSNA1, KDM1A, TIMM23, IQGAP2, EIF4E, MZT2B, ATMIN, CCP110, HACD3, CCDC91, SNRNP25,
NCOA4, SUB1, PPP1CA, VAT1, MRPS35, PDSS1, TOP2B, PSMC6, MTG1, TMEM267, ACBD3, PLIN3, ANAPC1, TFB1M, ANXA5, RSAD1, SEC23IP, ATP5IF1, PTCD3, PRMT3, GMPPA, LSM4, SACS, MBNL3, CXCL6,
TIMM17B, SNRPB, HNRNPH2, REV3L, UTP18, RPS6KC1, CD164, IDH3A, IFT25, ZFYVE16, GDI2, CHUK, FAM50A, DAZAP1, PSMD3, ARHGAP12, NIP7, PRPSAP1, RPL36AL, MARCKSL1, ATP6AP1, RPS26, USO1, DCPH1, RPN1,
MYBPC1, UBB, RPS27A, EEIG1, ACOT9, PDIA5, PRNP, RPS15A, UTP20, GCSH, RPS19, CTR9, RPL23A, RPS10, ASAH1, TIPIN, CSTF3, SNRPF, CCT4, MUL1, RPS18, TASP1, IPO5, COL9A3, RPL41,
SLC25A46, UGCG, MCUR1, HNRNPR, COLGALT1, SNX17, AATF, NAP1L4, SEPHS1, POLDIP2, POP5, ICAM3, PRPS2, USP1, RPLP0, CDKN3, GMFB, RFC2, GALNT1, CLCN3, AZIN2, TRAPPC12, NDC1, EMID1, HSPA14,
GPC3, UBE2N, TMEM147, GRSF1, NXT2, RPL7, XPNPEP1, RPS29, SEC16A, NELFB, P4HB, ANAPC10, SIAH2, GNPDA1, CD151, RPN2, FBXL4, MED28, ZDHHC24, SLC22A3, DNAAF2, MAGED2, TRIM28, HSF2, DNM1L,
SOCS6, ATP7B, ATP5MC1, NDUFA1, UROS, PSMB1, RHOT1, GLT8D1, COQ2, HSD17B10, ERO1A, SUZ12, SPATA6, ABHD3, CNPY2, MYCBP, AAR2, DNAJB2, HPRT1, GGNBP2, RNPS1, SMARCA5, U2SURP, DEPDC1, RBM14-RBM4,
SEC13, TLCD3A, SLC41A3, CEP170, TBC1D3G, ELAVL1, ACTA2, RCBTB1, PPP1CC, TRAPPC4, EPRS1, SNX5, FAM216A, CMTM6, UBA6, SLC2A8, NDUFB1, MPZL1, MAPK1IP1L, HNRNPF, PLOD1, SGPL1, IST1, TESC, GPD1L,
ISOC1, VCP, ANO10, DYNC1H1, ITPA, NCBP3, DENR, SERBP1, NFS1, ARFGAP3, SYNGR2, STOML2, ANKRD17, CAPZA2, GCFC2, SLC25A36, MTO1, SNAPC1, TSPAN14, ODF2, MBIP, NCK1, TSPAN4, MAN2B1, TBCB,
RPS23, COASY, RSU1, CMPK1, POLR2F, SEPTIN8, ATOX1, DIABLO, SLC16A6, ELAC2, PLA2G15, FTL, IER3, SCAF8, PTGES3, RPS3A, RPS27L, LTF, HSPA4L, CPVL, ARHGAP19, ACP6, POLR2I, VDAC1, YRDC,
ANP32B, RPS4X, CHL1, ITGB3BP, AKR1B10, ATP13A2, RPS17, DNAJC10, APOO, PRR7, RPL36, RPL32, TLE1, DHPS, MORC4, NEDD8, RPS12, NECAB3, ZCCHC24, KARS1, RTCB, TZMP1, TCN1, HMG20B, TUFM,
KIF5B, USF2, MRPL23, KIF14, PARP4, ERH, GOLPH3, UFL1, TMEM208, AKIRIN1, NEMF, SMAP1, PMP2, TRAPPC2L, PIP5K1B, TGFBR3, PPIP5K2, CXCL5, TMED2, MZT2A, CBFB, RPS2, EVL, DUS1L, UQCRQ,
XPO6, RPH3AL, MYDGF, IFT81, RPL37, P4HA1, HMGN1, RALY, COX7A2, GTF2H5, EPB41L2, NACC2, HCFC2, B2M, TIMELESS, ARPP19, EEF1A1, JADE1, PTS, DONSON, CST3, RETREG3, MED23, MICU2, DDX46,
EIF4G1, RELN, ARPC1A, NUDCD3, RPL35, USP24, TARS1, SEH1L, EIF3I, TBP, TFF3, TRMT61B, CHSY1, AGTPBP1, EDC4, SPTLC1, G6PC3, USP33, ATP5MF, MAGEA1, PPFIBP2, BNIP1, LRRC40, BIRC5, GDE1,
PPID, DHRS4, BLTP3B, ZNF593, RPS15, ECD, SSR1, IGFBP1, BZW1, CXCL8, MCTS1, C1S, HNRNPM, PPIA, GADD45GIP1, RPL6, RAN, UBE2E3, MRPL42, HMGN3, PPA2, TMOD3, ZMPSTE24, BCLAF1, S100PBP,
SLF2, BCAS3, RPS27, NARS1, GTPBP6, DYNLL1, MSX1, DUSP6, QDPR, SSR2, NPC2, PUM2, AGPS, PPP1R2, ATP1B1, COX17, BNIP3L, MID1IP1, CCDC59, ERBB3, ANKRD10, RFK, TFF1, RWDD3, VPS26A,
NT5DC2, TARBP2, COMMD8, PFAS, NIT2, LRRC47, SEC61A2, CDT1, RPLP1, LARP4, ANAPC15, RFX7, HDAC4, RPL27A, G3BP1, SERPINA3, S100B, SLC30A9, RPL39, MYL6B, EZH2, PDCD6IP, PDF, POLR2D, PSMA3,
YIF1A, IGF2BP2, HSDL2, CCL18, VAPA, SLC25A11, PTPN20, SNRPD2, CLTA, EIF1AY, NAPG, EIF3B, GALNT2, PRMT1, NLRP2B, TM2D1, MED24, TBC1D16, RPS8, PRPF4, PPP2R2A, EMC8, POLR2G, ARGLU1, PRKCZ,
CPPED1, LGALS3BP, TMED3, TMED5, NUP43, TOGARAM1, CXCL1, BDH1, TRMT11, TMEM9B, IMPDH2, RANGRF, ADSL, TBC1D4, DECR1, STX10, TACC3, SOAT1, S100A9, ASNS, MSH6, PLEKHB1, NRIP1, KMT5A, ARL6IP5,
RPS6KA1, YARS1, FLVCR2, SEC24A, RPL18, HNRNPDL, HNRNPA2B1, ASXL2, RFWD3, GUF1, DOLK, APOA1, CHST11, RPL30, S100P, INTS12, UGT2B28, PTBP3, DDX5, RPA3, CRLF3, RABAC1, PITRM1, PSMB3, PIGT,
AGPAT5, HLTF, TM7SF3, TXNDC9, LSM2, CYBA, SRSF3, VWA8, PHF2, TRAM1, CPOX, PTOV1, DLGAP5, DDX54, PCF11, LANCL1, PLGRKT, P3H1, E2F6, VBP1, RRAGA, GFPT1, TEFM, IDI1, PSMB7,
ITPRID2, MCM9, ARPC5L, SMAD2, LAMC1, TRIOBP, APRT, PTGDS, TMEM11, ACTR6, TBC1D9, ZNF518A, RNF4, ACYP1, ANP32E, SEC31A, PIP4K2A, BATF3, IFI30, NELFA, NDUFB3, UBE2NL, GATB, BECN1, TBCA,
SUCO, SLIT2, KIAA0232, ATP6V1G1, AP1AR, APEH, PIGH, PARN, SIGMAR1, CKAP5, KLC1, KRR1, SRPRB, PIR, RASSF1, BOLA2B, MSL2, DYNLT3, TP53, TMEM106C, MED21, GALK1, HLA-DRB4, MCM10, GPX2,
PAQR3, STAM, CEP83, DHRS2, MARCHF7, SAC3D1, CHRNA5, CRY1, MAPK6, ANKRD40, GPN3, CLASP2, YAF2, GCA, GYS1, CUEDC2, SYNM, DYNLRB1, ADGRE5, ELF2, VKORC1, STAT3, OAZ1, HDAC3, STT3A,
COMMD1, PLAGL2, SLC25A2, ATP1A4, ATP5F1C, CAPRIN2, SNX4, CSK, GNAS, NSMF, SULT1A2, FKBP11, PDCD2, HNRNPD, NME4, LGALS1, ACTR10, RPS13, ARF5, ISCA1, HADHA, NUTF2, PANK2, STX17, WTAP,
RPL9, PTBP1, R3HCC1, DNMT3B, SUMO4, DDX3Y, BTBD1, DCAF17, SMG5, CENPX, TMED10, FDFT1, RPL13A, GLRX, CREG1, TMED1, LYPLA1-TCEA1, PCBP4, TOR1AIP1, PRKDC, RPL27, SUPT16H, CHD1L, TTC28, ABITRAM,
AIMP1, ASDURF, TXNL1, IPO4, SERPINI1, SLC25A4, DDX19A, TMEM97, SRSF10, MAP2K4, SLC35A3, MACROD1, TRAPPC8, MACIR, LSM7, PSMA4, PIEZO2, UBE2C, DDX10, HOMER1, NUBPL, KHDC4, TXNL4B, DEK, PPP3CB,
SPAG4, AACS, CNOT9, TSTD2, HARS1, MAP3K1, DPM1, MRGBP, NPR2, PPP1R8, ATP13A1, FIS1, ENO3, SNX3, ABHD17B, CHERP, G3BP2, FRG1, RPS7, COCH, UBE2A, SLC30A10, FKBP10, GGH, GK

Set: CRCGN009_HEPG2_24H:G14
withaferin-a 10.0 um perturbation at 24 h in HEPG2 (Carcinogenome)
